Gene list: CPC017 NPC 24H-gr 127935 hydrochloride-10.0
Species: Homo sapiens
Database: Enrichr library LINCS L1000 Chem Pert
Set type: genes differentially expressed after treatment with a drug or compound
Resource: https://clue.io/

Up-regulated or higher (37):
ADH5, ANKRD12, AP1S1, ARHGAP26, ARIH1, ATG12, BNC2, BRAP, CACNA1I, CD81, CHIC2, CLN3, CPD, CTF1, DNMT1, DTNA, EFCAB11, EP300, HAVCR1, HOMER2, KNL1, LILRA5, MAP2K3, MRPL24, NEU2,
NFX1, NPAS1, NSUN5P1, NUDT9, PATJ, PLCE1, PPARG, PPP2R5D, RRP8, SFRP1, TNFAIP8, WASHC3

Down-regulated or lower (52):
FAS, CLSTN1, MYDGF, DOCK9, DHRS7, COPS8, H2BC5, WDR83OS, PPIG, CPLANE1, ERC2-IT1, BAZ2A, H2BC8, CDK2, PIGB, DDX19A, DLEC1, AVEN, LSR, IGFBP2, AKR1C1, DRAP1, APPBP2, BLOC1S1, ITCH,
HMBS, KHDC4, TMA16, TIMM17B, IGFBP1, HESX1, ATP2B2, CDH6, STAT5B, APOE, HMGCS1, NTRK2, GNAS, ADAM3A, DYNC2LI1, EML3, ASGR2, CALR, APOC4, ARL1, PPP1R7, EPAS1, EYA2, CLCN7, GTPBP4,
NRG1, HNRNPH2
